# PNISR

Organism: Homo sapiens
Source: CM4AI KOLF21J CRISPRi Gene Perturbation Atlas, Harmonizome

Up-regulated genes (589):
A2ML1, AAK1, ABCG1, ACOX2, ACTC1, ADAMTS18, ADCK2, ADNP, ADORA2B, AEBP1, AGAP6, AGPAT5, AK1, ALKBH3, AMPD2, ANKMY2, ANXA7, AP5M1, AP5Z1, APLP1, APOBEC3F, APPL2, ARHGAP10, ARHGAP39, ARL6,
ASF1A, ATAD3A, ATG4A, ATL3, ATP10D, ATP13A2, ATP2C2, ATP7B, ATP8A2, ATPSCKMT, ATRIP, AXIN2, B4GALT3, BBS9, BBX, BCORL1, BNIP2, BYSL, C11orf42, C16orf95, C19orf81, C1orf87, C1QL1, C22orf15, C22orf39,
C2CD5, C8orf76, CACNA1H, CACNA2D2, CADM2, CALHM2, CATSPER2, CBLC, CCDC102A, CCDC51, CCDC80, CCDC91, CCNQ, CD74, CD82, CDA, CDK7, CDKAL1, CENPQ, CEP57L1, CHD9NB, CHIC2, CHKA, CHMP1A, CHST12,
CIT, CLCN6, CLDN19, CLIP3, CLN5, CLTC, CLUH, CNRIP1, CNTRL, COASY, COL7A1, COPZ1, COQ3, COQ5, COX15, CP, CPB2, CPEB4, CREBRF, CRIPTO3, CTF1, CTNNBL1, CTSA, CTSD, CUBN,
CUL9, CYB561D1, CYB5R1, CYP1B1, CYP27A1, CYTH3, DAZL, DBNL, DDAH2, DDTL, DDX59, DEAF1, DENND4A, DGKK, DHRS12, DHX29, DHX34, DIP2A, DIXDC1, DMWD, DNAAF10, DNAI1, DNAJB12, DNAJB5, DNASE1L1,
DOCK5, DORIP1, DPEP3, DTWD2, DTX4, DUSP14, DYNC2I2, EBF2, EIF3H, EIF4E3, ELMOD3, EML5, ENO2, ENTPD1, EPB41L3, ERGIC3, ERLIN1, ERLIN2, ERVH48-1, ERVV-2, ETNK2, EXT2, FAM110B, FAM149A, FAM171A2,
FAM222B, FAM91A1, FBXO10, FBXO17, FBXO3, FBXW5, FBXW7, FEM1A, FGFR4, FHOD1, FLT3LG, FLVCR1, FRRS1, GABPB2, GABRG3, GALNT4, GAMT, GARIN5A, GCNA, GFM1, GINS1, GIPC2, GJB7, GK, GLCCI1,
GLRX2, GNAZ, GNE, GNPDA2, GOLT1A, GPR37, GSTM4, GTPBP2, GXYLT2, H2AC14, H4C5, HAGHL, HEY1, HEYL, HFE, HLA-DRB1, HLA-F, HPSE2, HRK, HS3ST3A1, HS3ST4, HSP90AB1, HTRA3, HYCC1, HYI,
IFIT3, IFT46, IFT74, IGF2BP1, IGLON5, IL18BP, IL4R, IL6ST, ING3, IP6K1, IPO11, IRF8, IRGQ, ISY1, ITIH5, ITPKC, JHY, KCNG1, KCTD14, KCTD18, KCTD19, KDM8, KIAA1191, KIRREL1, KLF6,
KLHDC4, KLHL25, KLRG1, KRT19, LACTB2, LAMP2, LASP1, LDB2, LEMD2, LGR6, LNP1, LOC124902694, LRP11, LRRC20, LRRC37A3, LRRC4, LRRC45, LRRC57, LRRC8C, LSM10, LYPD3, LYPD5, LYPD6B, LYSMD2, LZTFL1,
MACROD1, MACROH2A2, MAP3K21, MAP3K6, MAP4K2, MAPRE3, MARCHF2, MAVS, MBNL2, MDFI, MEAK7, MED15, METRNL, METTL17, MFSD8, MIER2, MISO1, MLYCD, MOGS, MORN2, MOSPD3, MREG, MRFAP1L2, MRGPRF, MROH7,
MRPL24, MTA1, MTBP, MTG1, MTMR10, MX1, MXRA5, MYBPC2, MYL12B, NAP1L5, NAXD, NBEA, NCAN, NCEH1, NCF2, NCOA7, NCSTN, NDNF, NECAB1, NFASC, NFIX, NFRKB, NFX1, NHERF1, NID1,
NINJ1, NKIRAS1, NLRC5, NLRP1, NMB, NOL8, NOMO3, NOP14, NOS3, NOTCH2NLB, NOX3, NPFFR2, NPW, NR2C2AP, NTAQ1, NTNG1, NUDT2, NXPH1, NXT2, OCRL, ODAD2, OFD1, OGDHL, OGFOD3, OLFM1,
OSBPL2, OTOG, PALS1, PANK4, PAPPA, PAQR7, PARP15, PC, PCDH15, PCDHB13, PCNX1, PCSK7, PDAP1, PDCD2L, PDE1C, PDE6D, PDIK1L, PDXDC1, PEX11A, PEX3, PGBD1, PHKG1, PIWIL2, PKD1L3, PKD2L2,
PKN3, PLA2G6, PLCG2, PLD3, PLEKHG5, PM20D1, PMAIP1, PMS2, PNP, POLD4, POLG2, POLR1H, POMGNT1, POP1, POPDC2, PPA1, PPIP5K1, PPP1R1B, PPP1R3B, PRAP1, PRDM14, PRDM15, PRH1-TAS2R14, PROS1, PRP4K,
PTGFR, PTPRB, PURB, PUS10, PYDC1, QRSL1, RAB1B, RAB33B, RAB43, RAB9B, RABL2B, RAD52, RAE1, RALB, RAMAC, RASL12, RBMS2, RBSN, RCAN3, RCBTB2, REPS2, RFNG, RHBDL3, RING1, RIPPLY3,
RIT2, RNASE1, RND1, RNF141, RNF166, RNF175, RNF43, RNPEPL1, ROPN1L, RP2, RPA2, RPS6KC1, RTL10, RTN4RL2, S1PR5, SACK1E, SASS6, SAXO4, SCG3, SCRIB, SCYL3, SDHAF1, SDHD, SDR39U1, SEMA3G,
SENP1, SEPTIN3, SERGEF, SERPINB6, SERTAD4, SETBP1, SETDB2, SETMAR, SFXN2, SH3BGRL2, SH3BP5, SHANK3, SHC2, SIDT2, SKIC2, SLC12A7, SLC16A3, SLC24A3, SLC25A18, SLC29A4, SLC30A3, SLC35B4, SLC35D1, SLC35F6, SLC39A8,
SLC41A1, SLC66A3, SLC9A7, SLC9C1, SMARCA2, SNAI3, SNURF, SNX25, SOWAHC, SOX5, SOX8, SPA17, SPAG7, SPATA17, SPATA2, SPATA24, SPICE1, SRRD, SRSF12, SRXN1, SSPN, ST8SIA1, STAMBPL1, STARD8, STBD1,
STEAP1, STK33, STK40, STN1, STPG4, SULT1A2, SUPT7L, SYNJ2, TAF6L, TBC1D10B, TBC1D2, TCEAL5, TCN2, TECPR1, TEDC2, TEKT3, TENT4A, TEX261, TGM2, THAP3, THBS2, THUMPD2, TIPIN, TLL1, TMC5,
TMEM128, TMEM135, TMEM161B, TMEM163, TMEM220, TMEM231, TMEM237, TMEM242, TMEM54, TMEM80, TMEM98, TMX3, TNFSF12, TNK2, TOP1, TOX4, TP73, TRAF1, TRAIP, TRDMT1, TRIM14, TRIM25, TRNT1, TRPC4, TRPM6,
TSEN2, TSPAN17, TSPAN31, TSPYL1, TSPYL4, TTC32, TTC7B, TXNDC16, UBE2Q2, UGGT2, ULK3, UMPS, UNC5B, UQCC6, URM1, USH1C, USP15, USP54, VAMP5, VASN, VCPKMT, WBP2, WDR41, WDR83, WFDC10B,
WHAMM, WNT9A, WRAP73, YBX2, YOD1, YY2, ZBTB8A, ZC2HC1C, ZDHHC6, ZFP69B, ZFPM1, ZMYND11, ZNF133, ZNF148, ZNF155, ZNF202, ZNF282, ZNF334, ZNF367, ZNF518B, ZNF579, ZNF611, ZNF615, ZNF660, ZNF675,
ZNF692, ZNF707, ZNF737, ZNF761, ZNF771, ZNF81, ZNF852, ZNF853, ZNF883, ZNF92, ZNFX1, ZPR1, ZSCAN18, ZSWIM9
